Mouse Brain Stem Motor Neuron Markers PMID19013282
Mus musculus, Enrichr library HDSigDB Mouse 2021

Study: PMID:19013282
Set type: gene signatures collected for Huntington's disease research
Resource: https://www.hdinhd.org/

Genes (1055):
Aamdc, Aard, Abcb8, Abcb9, Abcc3, Abhd17a, Abt1, Acbd4, Acbd7, Ache, Acp1, Acyp2, Adam15, Adam19, Adam8, Adat1, Adck2, Adcy2, Adgra1, Adipor1, Aen, Agap3, Ahnak2, Aip, Ak1,
Ak3, Alg14, Alg3, Alg9, Amhr2, Amn1, Amz2, Anapc10, Anapc11, Anapc15-ps, Ankrd11, Ankrd33, Ankrd35, Ankrd6, Antkmt, Anxa10, Anxa2, Anxa4, Anxa7, Ap1s1, Ap2s1, Ap3s2, Apoo, Aprt, Aptx,
Araf, Arf5, Arhgap15, Arhgap36, Arhgap9, Arhgdig, Arl16, Arl2, Arl4c, Armc8, Armcx2, Armcx3, Armcx6, Arpc5l, Asb13, Asb8, Asnsd1, Atg12, Atg5, Atg9b, Atox1, Atp1a1, Atp6v1f, Atp6v1g1, Atp8b2,
Atp8b3, Atpaf1, Auh, Aup1, Avpi1, B4galt3, B4galt6, Bace2, Bag2, Bag3, Bag4, Bambi, Batf3, Bean1, Becn1, Bend7, Bicd1, Birc5, Blvrb, Bmper, Bod1, Bok, Bola1, Brk1, Bscl2,
Btf3l4, Bysl, C1qtnf12, Cacna1h, Cacna2d3, Cacnb1, Cadm3, Calca, Calhm5, Calm1, Calm2, Calm3, Caln1, Capn1, Capns1, Card19, Cbx1, Cbx8, Ccdc107, Ccdc122, Ccdc184, Ccdc28a, Ccdc74a, Ccdc91, Ccdc92,
Ccl17, Ccnc, Ccnq, Cd151, Cd164l2, Cd320, Cd40, Cd55, Cd99, Cda, Cdadc1, Cdc34, Cdc50a, Cdh22, Cdip1, Cdk5, Cdk5r2, Cdk9, Cdkn2b, Cdkn3, Cdpf1, Cdr2, Cdr2l, Cebpb, Cebpzos,
Cela1, Cenpa, Cenpl, Cenpm, Cenpw, Cep68, Cep83, Cers4, Cgref1, Chac1, Chchd1, Chchd3, Chchd5, Chchd6, Chchd7, Chid1, Chmp2b, Chmp3, Chodl, Chp1, Chrd, Chrna3, Chst7, Churc1, Ciapin1,
Cibar1, Cidea, Cisd3, Cit, Cklf, Cks1b, Cks2, Clba1, Clcn6, Clip4, Clns1a, Clpp, Clstn2, Clu, Clvs1, Clvs2, Cmbl, Cmc1, Cmc2, Cmpk1, Cnih1, Cnot7, Cntnap2, Coa3, Coa8,
Commd4, Commd9, Cope, Cops7a, Coq3, Coq7, Cotl1, Cox14, Cox16, Cpne6, Cpne8, Cptp, Crip2, Crls1, Crtac1, Crtap, Csk, Csnk1d, Cst6, Ct55, Cthrc1, Ctnnbip1, Cuta, Cxcl5, Cxxc1,
Cyb561, Cyb561d2, Cyb5d2, Cyb5r1, Cyb5r3, Cyb5r4, Cycs, Cystm1, Dap, Dcaf5, Dcaf7, Dclk1, Dctn5, Dctn6, Dcun1d5, Ddt, Degs1l, Dexi, Dffa, Dgcr2, Dhcr24, Dhps, Dhx58, Dipk1a, Disp2,
Dkk3, Dleu7, Dll3, Dlst, Dmac1, Dmp1, Dnaaf2, Dnah2, Dnaja4, Dnajc15, Dnajc19, Dnajc30, Dolk, Dpagt1, Dph3, Dpy30, Dtd1, Dtymk, Dusp14, Dusp19, Dynll2, Dynlt2b, Dynlt3, E2f1, E2f6,
Ecel1, Edf1, Edn2, Eef1akmt1, Eef1d, Egfl7, Eif1ad, Eif1ax, Eif2ak1, Eif2d, Eif4ebp1, Elf5, Elob, Eloc, Elovl4, Emb, Emc6, Emc7, Emc9, Eme2, Endod1, Enox2, Eny2, Ergic1, Ero1a,
Esd, Esyt1, Etnk2, Exog, Exosc4, Exosc5, Faap20, Fabp3, Fam162a, Fam229b, Fam43b, Fam89b, Fance, Fbxl15, Fbxo27, Fbxo31, Fbxo9, Fbxw2, Fbxw8, Fgf1, Fgf11, Filip1, Fkbp1a, Fkbp1b, Fkbp7,
Fkbpl, Flad1, Flot1, Flvcr1, Fndc10l, Fndc4, Fstl1, Fuca2, Fundc2, Fxyd2, Fxyd7, G0s2, Gabarapl1, Gabra2, Gale, Galnt9, Gatad1, Gatd1, Gemin6, Get4, Gfra1, Gfus, Glipr1, Glo1, Glrx,
Glrx3, Glyat, Gmcl1, Gmpr, Gna14, Gng4, Gnmt, Golph3, Gosr2, Gpaa1, Gpc1, Gpr137b, Gpr149, Gpr3, Gpx1, Grin3b, Grina, Gtf2e2, H2aj, H4c14, H4c2, H4c6, Habp4, Hacd3, Haus2,
Hax1, Hbs1l, Hebp2, Hecw1, Hgsnat, Hif1an, Higd1a, Hikeshi, Hint3, Hmbox1, Hmbs, Hpn, Hras, Hsbp1, Hsbp1l1, Hsd17b2, Hspa12a, Hspb1, Hspb6, Hspb8, Htatip2, Htr1f, Htr3a, Htra1, Hyal2,
Hyi, Idnk, Ier3, Ifi27l2b, Ifitm10, Igsf21, Il10rb, Il7, Impdh1, Inip, Insig2, Insl6, Irag1, Irx3, Iscu, Isl1, Isl2, Isoc1, Isy1, Itga3, Itgb1, Itgb3bp, Itgb5, Itm2a, Jag2,
Jakmip1, Jpt1, Jun, Kazald1, Kcnab1, Kcng4, Kcnip4, Kcnj14, Kcnk12, Kcnk3, Kcnmb4, Kcnq2, Kctd15, Kctd17, Kif22, Klc2, Klhl12, Klhl21, Knop1, Kntc1, Krtap17-1, L3hypdh, Lama3, Lamtor4, Laptm4b,
Layn, Lcn2, Lcp1, Ldoc1, Leprotl1, Lgals1, Lgals8, Lgmn, Lhfpl5, Lhx4, Lmf1, Lnx1, Lpcat4, Lrfn1, Lrrc73, Lrrtm3, Lrrtm4, Lsm11, Lsm12, Lsm2, Lsm4, Lsm5, Ltbr, LTO1, Lurap1l,
Lxn, Lysmd4, M6pr, Maff, Malsu1, Map1lc3b, Mapk12, Mapk3, Marchf11, Marchf5, Mbd1, Mcts1, Mdp1, Mea1, Med10, Med29, Med31, Med8, Med9, Medag, Mest, Mettl1, Mettl27, Mfap3l, Mfsd1,
Mgst3, Micos13, Midn, Mien1, Mindy3, Mir425, Mlec, Mllt11, Mlx, Mmp24, Mmp9, Mms22l, Mob3a, Mob4, Morn2, Morn5, Mpc2, Mpdu1, Mpnd, Mpzl3, Mrpl10, Mrpl11, Mrpl15, Mrpl2, Mrpl28,
Mrpl33, Mrpl35, Mrpl36, Mrpl37, Mrpl38, Mrpl43, Mrpl44, Mrpl49, Mrpl52, Mrpl54, Mrps10, Mrps12, Mrps14, Mrps16, Mrps18c, Mrps2, Mrps21, Mrps28, Mrps33, Mrps34, Msrb2, Mtap, Mtcl1, Mtfr1l, Mthfsd,
Mtmr9, Mvb12a, Mxra7, Myadml2, Mybpc2, Mycbp, Myl2, Myl4, Myom1, Mypn, Naa20, Naa38, Nab1, Nabp1, Nanos1, Nap1l1, Napg, Nbdy, Nceh1, Ncs1, Ndufa11, Ndufa2, Ndufa7, Ndufaf2, Ndufaf3,
Ndufaf6, Ndufb11b, Ndufb2, Ndufb4, Ndufb7, Ndufb8, Ndufc1, Ndufs4, Ndufs5, Ndufs8, Necab3, Nectin4, Nedd8, Nek6, Nek7, Nell1, Nfkbie, Nfs1, Nhej1, Nhp2, Ninj1, Nipa2, Nkiras1, Nkx6-1, Nme2,
Nol3, Nop10, Npdc1, Npr3, Nqo2, Nr1h3, Nrg1, Nrip3, Nrp1, Nrp2, Nsun4, Nsun5, Ntpcr, Nubp2, Nudt22, Nup50, Nutf2, Opn4, Orc4, Ost4, Ostc, Ostf1, Otud3, P2rx3, P2rx6,
P4htm, Pacrg, Pafah1b3, Panx1, Papola, Pappa, Paqr9, Parp1, Parp3, Pbdc1, Pcbp3, Pcdhb15, Pcmt1, Pcp4l1, Pctp, Pdcd5, Pdgfb, Pdgfd, Pdlim7, Pef1, Pet100, Pex5l, Pfdn4, Pfkfb4, Pgap6,
Pgf, Pgls, Phf7, Phox2b, Phtf2, Pigp, Pin1rt1, Pip5k1b, Pip5kl1, Pirt, Pla2g3, Plbd2, Plcg2, Plekhd1, Plekho1, Plpp1, Plpp4, Plxdc1, Pmepa1, Pmm1, Pmp22, Pole4, Polr1d, Polr2h, Polr2k,
Polr2l, Polr3g, Polr3k, Pomgnt2, Pomk, Pomp, Pop5, Popdc3, Ppcs, Ppfia4, Ppm1f, Ppm1h, Ppm1j, Ppp1r11, Ppp1r12b, Ppp1r12c, Ppp2r2b, Ppp3cb, Ppt1, Praf2, Prdx3, Prdx4, Prdx5, Prelid1, Prima1,
Prkag2, Prkcz, Prmt6, Procr, Prph, Prr13, Prr15, Prrg2, Prss12, Prss36, Psen2, Psma7, Psmb1, Psmb6, Psmd9, Psme2, Psmg3, Ptgis, Ptrhd1, Pwwp3b, Qpctl, Rab11a, Rab24, Rab3b, Rab3c,
Rab3d, Rab4b, Rab6b, Rabep2, Rabl3, Rad51d, Raf1, Ramp2, Rarres1, Rasgrf1, Rasl10a, Rassf3, Rbis, Rbx1, Rcan1, Rec114, Reep1, Reep2, Reep5, Rem2, Rerg, Ret, Rex1bd, Rfesd, Rfk,
Rgmb, Rgn, Rgs11, Rgs4, Rgs6, Rhbdd2, Rhof, Rhov, Rilp, Rimkla, Rims3, Rmc1, Rnaseh2b, Rnaseh2c, Rnasek, Rnf141, Rnf157, Rnf19a, Rpl22, Rpl36a, Rpl36al, Rpp14, Rprml, Rps27l, Rrp7a,
Rspo2, Rtbdn, Rtca, Rtn3, Rufy3, Rwdd1, Rwdd3, S100a10, Sac3d1, Sap18, Sapcd1, Sar1a, Sarm1, Saxo2, Saysd1, Scamp1, Scube1, Scx, Sdhaf3, Sdhaf4, Sdhc, Sdhd, Sec14l1, Sec61a2, Seh1l,
Sel1l3, Selenom, Sem1, Sema3c, Septin9, Serinc2, Serinc3, Serinc4, Sesn3, Sgpp1, Sh3bgr, Sh3bgrl3, Sh3glb2, Sharpin, Shc1, Shh, Shisa7, Siae, Sigmar1, Skap1, Slc10a4, Slc18a1, Slc18a3, Slc19a1, Slc20a1,
Slc25a1, Slc25a19, Slc25a30, Slc25a33, Slc25a38, Slc27a4, Slc29a4, Slc2a6, Slc35a1, Slc35b2, Slc35d3, Slc35f2, Slc35f3, Slc35f6, Slc35h1, Slc39a11, Slc41a3, Slc45a4, Slc52a2, Slc5a7, Slc61a1, Slc7a1, Slc9a8, Slc9a9, Slco4a1,
Slirp, Smad1, Smarcad1, Smdt1, Smim12, Smim20, Smim8, Sms, Sncg, Snhg10, Snrpb2, Snrpf, Snrpn, Sntg1, Snurf, Snx10, Snx12, Spa17, Spp2, Sppl3, Spring1, Sprn, Spry3, Spryd4, Spsb2,
Srd5a3, Srgap2, Srp14, Srp9, Srxn1, Ssr4, Ssx2ip, Stard3nl, Stbd1, Stk32a, Stmn2, Stub1, Stx18, Sult2b1, Sult4a1, Sumf1, Sumf2, Surf2, Surf4, Susd2, Svop, Syn2, Sync, Syndig1, Sys1,
Syt2, Taf10, Tapt1, Tasp1, Tbc1d1, Tbca, Tbx2, Tbx20, Tcea2, Tcea3, Tcf19, Tcta, Tctn2, Tdrp, Ten1, Tesc, Tesl2, Tex261, Tex264, Thnsl2, Thyn1, Tigar, Timcc, Timm10b, Timm13,
Timm17a, Timm22, Timm8b, Tinf2, Tlcd3b, Tm2d1, Tm2d2, Tm2d3, Tm6sf1, Tmed4, Tmeff2, Tmem108, Tmem132e, Tmem143, Tmem147, Tmem14a, Tmem14c, Tmem177, Tmem179, Tmem183a, Tmem192, Tmem196, Tmem202, Tmem203, Tmem205,
Tmem208, Tmem223, Tmem248, Tmem42, Tmem60, Tmem74, Tmod1, Tnfrsf12a, Tnfrsf13c, Tnfrsf1a, Tnfsf12, Tnfsf13, Tnfsf13b, Tnip1, Tomm40l, Tomm7, Tpgs2, Tpm1, Tpmt, Tppp3, Trabd, Tradd, Trappc1, Trhr, Triap1,
Trim16, Trim62, Trmt112, Trpt1, Trpv2, Tsacc, Tsc22d3, Tspan13, Tspan17, Tspan18, Tspan33, Tspo, Tsr3, Tstd3, Ttc39a, Ttl, Ttll1, Ttll12, Ttpal, Tuba8, Tubb3, Tubb6, Tusc2, Tvp23a, Txn2,
Txndc17, Txnrd1, Txnrd2, Ube2b, Ube2e2, Ube2g2, Ube2j1, Ube2w, Ubl4a, Ubl5, Uck2, Ufc1, Ufsp1, Ufsp2, Ugcg, Uhmk1, Upk2, Uqcr10, Uqcrb, Uqcrh, Uqcrq, Usp50, Uts2, Uxt, Vash1,
Vasp, Vav2, Vdr, Vgll3, Vipr2, Vps25, Vps51, Vps53, Vsig8, Vstm5, Wdr18, Wdr25, Wdr73, Wfs1, Wnk4, Wnt9a, Wtap, Xkr8, Yif1a, Yipf4, Ykt6, Zbtb8os, Zdhhc12, Zdhhc2, Zdhhc4,
Zfand3, Znhit1, Znrd2, Zswim7, Zwint
